Natural Killer Evasion B16-F10 GSE134261 1
Mus musculus, Enrichr library RNAseq Automatic GEO Signatures Mouse

Study: GSE134261
Set type: genes differentially expressed between conditions of a GEO RNA-seq study

Up-regulated or higher (250):
Crem, Psmb10, Noc4l, Nckap1l, Gadd45g, Id2, Vsir, Fosl2, Sting1, Klrk1, Gimap1, Stat1, Rhof, Laptm5, Gm12185, Iigp1c, Tceanc2, Vwa5a, Klf6, Csf1, Ripk2, Ube2l6, Shisa5, Nnmt, Herc6,
Parp12, Mitd1, Jaml, Ep400, Oasl2, Gpr171, Mx2, Spn, Bcl6, Apbb1ip, Srgn, Ifitm3, Rtp4, Gm8186, Ifi211, Ptpn7, Gbp3, Traf1, Ccr2, Cyren, Cish, Btg2, Slamf7, Psme1, Gbp4,
Mt2, Bcl2l11, Serpinb9b, Nrgn, Il4ra, Irf2, Il18rap, Trbc1, Ywhag, Rgs1, Adar, Cmpk2, Ciita, Stat2, Il16, Satb1, Cops9, Gzme, Skap1, Ndufs6, Mras, Il2rb, D16Ertd472e, Myd88, Gclm,
Gm4332, Gbp5, Gpr65, Trim25, Iigp1, Ccdc25, Sh2d1b1, Gbp6, Irf7, Gm13611, Nudt13, Ugt1a7c, Art3, Parp14, Ahnak, Atp8b4, Mndal, Cxcl10, Ifi35, G530012D18Rik, Spp1, Psmb9, Ccl5, Eif4e3, Igtp,
Crebrf, Zbp1, Lap3, Irgm1, Tagln2, Samd9l, Lgals3bp, Romo1, Ccr5, Eif2ak2, Atf3, Ca2, Laptm4a, Tyrobp, Nmi, Klra13-ps, Crtam, Gm17334, Gm4841, Trim56, Ifih1, Ctla2a, Psd4, Irf9, Arl4c,
Serpinb9, Runx3, Gzmc, Tgtp1, Stat3, Or2v1, Snx10, Batf2, Gimap5, Serpina3f, Psme2, Irgm2, Mov10, Ikzf1, Klrb1b, Nub1, Vav1, Ifi203, Dusp5, Rel, Il2ra, Gm10175, C1ra, Tap1, Il15ra,
Parp10, Rps5, Tent5a, Gm29216, Tnfrsf9, Erap1, H2-D1, Cd274, Ifit3, Il21r, Klrd1, Ccl1, Cd96, Cyld, Mlkl, Lmo4, Tor3a, Klrc2, Klra4, H2ac23, Ccl4, Tnfrsf1a, Rpl38, Irf1, Jcad,
Nampt, Prdm1, Apol6, Gmfg, Eomes, Klri2, Whamm, Ptprc, Rad51, Arid5a, Ikzf3, Rac2, Lime1, Bcl2a1d, Maml2, BC031181, Edf1, Ly6e, Itgb2, Ifi47, Thy1, Tmem106a, Ripk1, Lcp2, Parp3,
Gzmb, Msh4, Krr1, Rigi, Plekha2, Cd84, 1110038F14Rik, Thbs1, Gzmd, Rfx5, B2m, Nacc2, Nedd9, Ogfr, Ttc39b, Tox4, Lcp1, Jak2, Prf1, Tlr3, Trim12c, Ifit3b, Nlrc5, Socs1, Uqcr10, Tapbp,
Btg1, Tagap, Gzma, Irf8, Rsad2, Ccrl2, Gbp2, Cd52, Xcl1, Sh2d2a, Klrb1c, Gm12250, Tgtp2, Parp9, H2-Q4, Dtx3l, Ppfibp2, Gbp7, Idnk, Dock2, Cxcl9, Nfkbia, Ero1a, BC028528

Down-regulated or lower (249):
1700025G04Rik, 2210418O10Rik, 5031439G07Rik, Abhd2, Abl1, Actn1, Adam15, Ago2, AI413582, Amd-ps3, Amd1, Angpt2, Anp32a, Ap2a2, Aph1a, Aph1c, Arhgap29, Arhgap32, Avpi1, Bace1, Bahcc1, Bcl7a, Bdh1, Bhlhe41, Bpgm,
Brd3, Btbd3, C2cd2l, Cald1, Cavin2, Ccn4, Ccnjl, Cdc40, Cdc6, Cdip1, Cdk15, Celf2, Cenpb, Cep43, Cfap100, Cfap54, Cfl2, Cln8, Cog1, Col5a1, Copg1, Cpeb1, Cpm, Csnk1e, Ctnnal1,
Ctu2, Ctxnd1, Daam1, Dact3, Dag1, Dcaf6, Dclk1, Ddost, Dmxl2, Dqx1, Dstyk, E2f1, Eef2k, Egfl8, Eml5, Enah, Enho, Eps8, Fam174b, Fam219a, Fam53b, Fam81a, Fbln1, Fbxo21, Fgf1,
Frzb, Fstl1, Fus, Fzd2, Gas2l3, Gask1b, Gcat, Gdpd1, Gga2, Gjc3, Gm14296, Gm20605, Gm21988, Gm2a, Gm973, Gna11, Gorasp1, Gprc5b, Gsk3b, Gxylt2, H1f0, Hdac5, Helz, Hip1r, Hoxa10,
Hyal1, Igsf3, Insig1, Iqck, Itga6, Itsn1, Jarid2, Kank4, Katnal1, Kif3c, Klhl30, Lbh, Ldlr, Lig1, Limch1, Limd1, Lipt2, Lmo7, Lrrc75b, Lrrc8d, Maml3, Map1b, Map6, Mapt, Mars1,
Mef2c, Metrn, Mgat5, Miga1, Mitf, Mlph, Mmp14, Mri1, Mrps24, mt-Nd2, Mtmr10, Mtss1, Myef2, Mylk, Natd1, Nav1, Nav2, Ncam1, Ndrg1, Nedd4l, Nfia, Nfic, Ninl, Nipsnap1, Nop10,
Nr2c2, Nsdhl, Nudt21, Ophn1, Osbpl6, Pabpc1, Pakap, Palld, Pank3, Pard6g, Pgpep1, Phkb, Phldb2, Phtf1, Pik3r3, Pja1, Plekho1, Plpp3, Plxna1, Pmepa1, Ppa2, Ppargc1a, Ppargc1b, Prdm16, Prex2,
Prss23, Pspc1, Pusl1, Rab27a, Rab3a, Rabep1, Rap2b, Rapgef3, Rapgef4, Rassf3, Rell1, Rgs3, Rgs7bp, Rps6ka2, Rtkn2, S100b, Sapcd2, Scd2, Scn1a, Scn8a, Sdc1, Sema6a, Serp1, Sfxn1, Sh3pxd2b,
Skp2, Sla2, Slc15a3, Slc16a3, Slc25a10, Slc25a35, Slc38a10, Slc6a8, Smarcd1, Snx30, Sobp, Sox11, Sox4, Sox5, Srebf2, Ssr1, St3gal1, St6galnac3, Stard13, Stard9, Stox2, Syn3, Synm, Tacc1, Taok3,
Tbx2, Tcf3, Tead4, Tecpr1, Tenm4, Tgfb2, Ticam1, Timp2, Tlcd4, Tle5, Tmem131l, Tmem268, Tmem9, Traf4, Trim2, Tsr2, Tstd2, Ttc9b, Tubb5, Ubtf, Vangl2, Zeb2, Zfr, Znrd2
